Organism: Homo sapiens
Source: Enrichr library LINCS L1000 Chem Pert
Set type: genes differentially expressed after treatment with a drug or compound
Resource: https://clue.io/

Up-regulated or higher (104):
- NT5E (5'-nucleotidase ecto)
- CD55 (CD55 molecule (Cromer blood group))
- EIF2D (eukaryotic translation initiation factor 2D)
- CDKN1B (cyclin dependent kinase inhibitor 1B)
- FHL2 (four and a half LIM domains 2)
- DGLUCY (D-glutamate cyclase)
- PDGFRL (platelet derived growth factor receptor like)
- TIMM9 (translocase of inner mitochondrial membrane 9)
- NOP53 (NOP53 ribosome biogenesis factor)
- IGFBP7 (insulin like growth factor binding protein 7)
- IRS2 (insulin receptor substrate 2)
- TTC17 (tetratricopeptide repeat domain 17)
- CEBPB (CCAAT enhancer binding protein beta)
- MAFF (MAF bZIP transcription factor F)
- TAF1D (TATA-box binding protein associated factor, RNA polymerase I subunit D)
- PARP6 (poly(ADP-ribose) polymerase family member 6)
- CEP57 (centrosomal protein 57)
- SPATA20 (spermatogenesis associated 20)
- KRT7 (keratin 7)
- RSL1D1 (ribosomal L1 domain containing 1)
- RPL36 (ribosomal protein L36)
- DEPTOR (DEP domain containing MTOR interacting protein)
- NPAS2 (neuronal PAS domain protein 2)
- CELF2 (CUGBP Elav-like family member 2)
- LRPPRC (leucine rich pentatricopeptide repeat containing)
- NIBAN1 (niban apoptosis regulator 1)
- ASAH1 (N-acylsphingosine amidohydrolase 1)
- EIF3G (eukaryotic translation initiation factor 3 subunit G)
- ZNF277 (zinc finger protein 277)
- CCNB1IP1 (cyclin B1 interacting protein 1)
- PTGER4 (prostaglandin E receptor 4)
- IRS1 (insulin receptor substrate 1)
- THBS2 (thrombospondin 2)
- AKT3 (AKT serine/threonine kinase 3)
- GULP1 (GULP PTB domain containing engulfment adaptor 1)
- MAPKAPK2 (MAPK activated protein kinase 2)
- ME3 (malic enzyme 3)
- GPNMB (glycoprotein nmb)
- ADIRF (adipogenesis regulatory factor)
- SUPT3H (SPT3 homolog, SAGA and STAGA complex component)
- COL8A2 (collagen type VIII alpha 2 chain)
- YBX3 (Y-box binding protein 3)
- EIF3L (eukaryotic translation initiation factor 3 subunit L)
- RIGI (RNA sensor RIG-I)
- NR4A2 (nuclear receptor subfamily 4 group A member 2)
- EIF3D (eukaryotic translation initiation factor 3 subunit D)
- SQSTM1 (sequestosome 1)
- SLC25A6 (solute carrier family 25 member 6)
- ZFAND1 (zinc finger AN1-type containing 1)
- MINDY1 (MINDY lysine 48 deubiquitinase 1)
- FN1 (fibronectin 1)
- GAB2 (GRB2 associated binding protein 2)
- ETV1 (ETS variant transcription factor 1)
- ALG13 (ALG13 UDP-N-acetylglucosaminyltransferase subunit)
- IGBP1 (immunoglobulin binding protein 1)
- TPP1 (tripeptidyl peptidase 1)
- RPL22 (ribosomal protein L22)
- NPDC1 (neural proliferation, differentiation and control 1)
- CCN3 (cellular communication network factor 3)
- TSC22D1 (TSC22 domain family member 1)
- VPS51 (VPS51 subunit of GARP complex)
- CPQ (carboxypeptidase Q)
- CXCL10 (C-X-C motif chemokine ligand 10)
- GRB7 (growth factor receptor bound protein 7)
- CXCL11 (C-X-C motif chemokine ligand 11)
- HERC6 (HECT and RLD domain containing E3 ubiquitin protein ligase family member 6)
- POLR1D (RNA polymerase I and III subunit D)
- F2RL1 (F2R like trypsin receptor 1)
- VPS13C (vacuolar protein sorting 13 homolog C)
- MSLN (mesothelin)
- CTSK (cathepsin K)
- RPS6KA2 (ribosomal protein S6 kinase A2)
- IMPDH2 (inosine monophosphate dehydrogenase 2)
- GREM1 (gremlin 1, DAN family BMP antagonist)
- GSPT2 (G1 to S phase transition 2)
- SNHG32 (small nucleolar RNA host gene 32)
- OGT (O-linked N-acetylglucosamine (GlcNAc) transferase)
- LETMD1 (LETM1 domain containing 1)
- RARRES1 (retinoic acid receptor responder 1)
- CAMLG (calcium modulating ligand)
- CFH (complement factor H)
- STX1A (syntaxin 1A)
- SERPINF1 (serpin family F member 1)
- ATP9A (ATPase phospholipid transporting 9A)
- MYC (MYC proto-oncogene, bHLH transcription factor)
- PARP8 (poly(ADP-ribose) polymerase family member 8)
- CSNK2A2 (casein kinase 2 alpha 2)
- BEX4 (brain expressed X-linked 4)
- HMGA2 (high mobility group AT-hook 2)
- PABPC4 (poly(A) binding protein cytoplasmic 4)
- NRN1 (neuritin 1)
- MAN2C1 (mannosidase alpha class 2C member 1)
- PLCB4 (phospholipase C beta 4)
- CAMK2N1 (calcium/calmodulin dependent protein kinase II inhibitor 1)
- NPC1 (NPC intracellular cholesterol transporter 1)
- MAP2K5 (mitogen-activated protein kinase kinase 5)
- PDK4 (pyruvate dehydrogenase kinase 4)
- ADRB2 (adrenoceptor beta 2)
- GPR137B (G protein-coupled receptor 137B)
- NET1 (neuroepithelial cell transforming 1)
- SLC27A3 (solute carrier family 27 member 3)
- AHNAK2 (AHNAK nucleoprotein 2)
- FOXN3 (forkhead box N3)
- HDAC9 (histone deacetylase 9)

Down-regulated or lower (110):
PODXL, STK17A, TUBG1, AURKA, MKI67, LTF, TUBB2A, FGFR3, UBE2E3, CENPE, AKR1B10, CDH3, CDKN3, ABCG2, IDI1, LSM1, NAT1, ESR1, CCNA2, TYMS, AK4, RGS2, IL17RB, LY6D, PRDX1,
CCNE2, ECI2, PGAM1, NES, TUBA4A, RAD51C, CDC25A, SELENOT, TF, LBR, KPNA2, KRT14, MARCKS, ASF1B, CDK1, UCHL1, NHERF1, MYBL2, LMNB1, RRM2, ADI1, YKT6, S100A4, CTSZ, SPRR3,
SFPQ, CDC6, TRA2B, EIF5A, CCND3, PLOD2, SCD, CA12, SLC16A1, SLPI, ATAD2, BIRC5, RBP1, KRT5, PPP1R3C, MEGF9, CALM1, CDC42, S100A8, GTSE1, HIGD1A, CDKN1A, ABCC5, GINS2, CKS2,
SERPINA3, SLC16A3, GCLM, NFATC3, HSPA5, GLIPR1, ITGAE, SFN, ANP32E, FEN1, CIT, CD59, TUBB3, SLC47A1, KIF20A, DLGAP5, POLE2, ALDOC, CDC20, S100A9, HSPB8, COL1A2, EIF4E, MCM10, MSX1,
PSMD11, PSMD1, RPA3, TUBB4B, PFKFB3, TPX2, GABRP, HSPA1A, NUSAP1, STMN1

Gene list: LJP006 A375 24H-torin-1-0.37
